RNF14
Homo sapiens, CM4AI KOLF21J CRISPRi Gene Perturbation Atlas, Harmonizome

Up-regulated genes (234):
GLOD5 ACKR2 VWA7 RNASE6 THRSP RCCD1 SMURF2 ARMH2 NME9 CMSS1 CABS1 CST11 SUMO1 ARF1 RXYLT1 EFCAB9 PCDHB11 KRT222 CYP2F1 TNC PRSS38 ZSCAN4 GBP3 DEFB134 SHC4
SPDEF C8orf74 NNMT CDSN CAP1 KCNJ14 ICAM3 OR56A4 CSNK2B ERAP2 PON1 RNF146 NPBWR1 ADGRF1 CNTN3 CXCL1 RAB44 FOXK1 TRIM60 GPR132 TPBGL GYPE PTX3 ARSH ESAM
THAP5 DSPP TMED3 USPL1 OTUD1 RHAG COX4I2 SERPINB11 S100A7 HSPB7 GPR34 MIS18BP1 LRRN4CL VCAM1 OASL ANKRD40 KRT86 OR2D3 CCNI2 OR2A25 ZC3H12D SCNN1B KCNMB1 GLIPR1L2 SNX2
SOX18 PDCD2L AGR2 CHRM4 SBK3 RBBP8NL ACSM5 SPEF1 GPR151 ITGB6 TRIM75 MYBPHL HIF1A KY PLP1 MILR1 EVI2A CPNE6 CDC20B ITFG2 COXFA4L2 GALR2 MAB21L3 FCER2 CFAP97D1
ACKR5 MS4A6E ZNF519 MCHR1 USH1G P4HA1 FKRP C9 MUSK LST1 BDKRB1 MYBL1 SERPINB8 F5 ZNF492 AZGP1 KITLG SPOCK2 SLC25A41 LRRC32 SPI1 EDN2 AVPR1B COMTD1 NEUROD4
SGCA SLC26A4 NDUFB6 LCN12 ERVV-1 ZFP42 TPSB2 OR56B2 TMA7B OR52K2 LTBP4 SLC6A20 TRIM7 CCDC112 TRABD HECTD4 TUBAL3 SLC36A2 CCDC83 IL6 OXER1 ITGAX EXOC3L1 SMCP GABRA6
CERKL OST4 TNS4 LRRC75B PARVG ZNF43 LYST RSPH4A APOBEC4 DDI2 CHRFAM7A DRD3 EFCC1 KIF19 LGALS2 FOXC2 TRMT1L ETV3L TOP2B GPR52 LANCL3 ANGPTL8 ANKRD62 ZNF862 POF1B
TMEM200C IFNE ACSL4 F11 OTOA NRROS ASCL5 YPEL4 PTGFR TLX2 EYA2 THBD FAIM2 NPFFR1 CFAP96 HOXD11 TBC1D21 GAB2 TRPC5OS KAZALD1 RNF222 TCAF2 LVRN CYP3A4 SMPD1
MAP3K7CL CLDN14 MRPL57 DDN SERPINA6 CTXND2 PRSS41 CYP2C19 PRSS33 GADL1 OR52H1 PCDHGC4 POTEF THEMIS PLEKHS1 LAPTM5 CRYBA1 ZNF30 SPDYE4 AVPR2 SPACA3 FAM228A LYG2 MMRN1 BSND
RTL6 ITGBL1 KLK15 SKOR1 OR2AJ1 HAL KCNS2 PDCL CFAP157
